Organism: Homo sapiens
Source: Harmonizome dataset LINCS L1000 CMAP Signatures of Differentially Expressed Genes for Small Molecules
Set type: small molecule perturbation
Association: gene-small molecule associations by differential expression of gene following small molecule perturbation
Measurement: gene expression by L1000 assay

Increased expression (138):
- DRC9 (dynein regulatory complex subunit 9)
- RAB38 (RAB38, member RAS oncogene family)
- PHLDA1 (pleckstrin homology like domain family A member 1)
- KRT6A (keratin 6A)
- TLR4 (toll like receptor 4)
- SAT1 (spermidine/spermine N1-acetyltransferase 1)
- EGR1 (early growth response 1)
- ZFP36 (ZFP36 zinc finger CCCH-type)
- KCTD5 (potassium channel tetramerization domain containing 5)
- ODC1 (ornithine decarboxylase 1)
- CD55 (CD55 molecule (Cromer blood group))
- SLCO4A1 (solute carrier organic anion transporter family member 4A1)
- CD47 (CD47 molecule)
- TNIP1 (TNFAIP3 interacting protein 1)
- DPT (dermatopontin)
- MTSS1 (MTSS I-BAR domain containing 1)
- RHCG (Rh family C glycoprotein)
- DUSP5 (dual specificity phosphatase 5)
- RHOQ (ras homolog family member Q)
- CCL20 (C-C motif chemokine ligand 20)
- KDM7A (lysine demethylase 7A)
- 1060P11.3
- CXCL1 (C-X-C motif chemokine ligand 1)
- MYO10 (myosin X)
- LMO4 (LIM domain only 4)
- SPRR1B (small proline rich protein 1B)
- YRDC (yrdC N6-threonylcarbamoyltransferase domain containing)
- CXCL8 (C-X-C motif chemokine ligand 8)
- HES1 (hes family bHLH transcription factor 1)
- HBEGF (heparin binding EGF like growth factor)
- HMOX1 (heme oxygenase 1)
- DNAJB9 (DnaJ heat shock protein family (Hsp40) member B9)
- SERPINB3 (serpin family B member 3)
- GALNT3 (polypeptide N-acetylgalactosaminyltransferase 3)
- SERPINB2 (serpin family B member 2)
- CSTA (cystatin A)
- MMP9 (matrix metallopeptidase 9)
- STK17A (serine/threonine kinase 17a)
- TGFA (transforming growth factor alpha)
- PLTP (phospholipid transfer protein)
- EGR3 (early growth response 3)
- TNFAIP3 (TNF alpha induced protein 3)
- RAB6A (RAB6A, member RAS oncogene family)
- RRP12 (ribosomal RNA processing 12 homolog)
- KLF4 (KLF transcription factor 4)
- IL13RA2 (interleukin 13 receptor subunit alpha 2)
- CXCL5 (C-X-C motif chemokine ligand 5)
- BMP2 (bone morphogenetic protein 2)
- SUB1 (SUB1 regulator of transcription)
- EHD4 (EH domain containing 4)
- SMYD2 (SET and MYND domain containing 2)
- CHIC2 (cysteine rich hydrophobic domain 2)
- G0S2 (G0/G1 switch 2)
- JAG1 (jagged canonical Notch ligand 1)
- NAMPT (nicotinamide phosphoribosyltransferase)
- IL6 (interleukin 6)
- PLPP3 (phospholipid phosphatase 3)
- FOS (Fos proto-oncogene, AP-1 transcription factor subunit)
- KRT1 (keratin 1)
- LIF (LIF interleukin 6 family cytokine)
- EXOSC4 (exosome component 4)
- SERPINB1 (serpin family B member 1)
- PLAT (plasminogen activator, tissue type)
- HGF (hepatocyte growth factor)
- TRIB1 (tribbles pseudokinase 1)
- CASP7 (caspase 7)
- RAB22A (RAB22A, member RAS oncogene family)
- FAM3C (FAM3 metabolism regulating signaling molecule C)
- SERINC5 (serine incorporator 5)
- ISG20 (interferon stimulated exonuclease gene 20)
- S100A2 (S100 calcium binding protein A2)
- AGFG1 (ArfGAP with FG repeats 1)
- NFKBIA (NFKB inhibitor alpha)
- CALML5 (calmodulin like 5)
- TBPL1 (TATA-box binding protein like 1)
- TFPI2 (tissue factor pathway inhibitor 2)
- PI3 (peptidase inhibitor 3)
- FABP5 (fatty acid binding protein 5)
- CA2 (carbonic anhydrase 2)
- PLCB1 (phospholipase C beta 1)
- IMPA1 (inositol monophosphatase 1)
- MIR22HG (MIR22 host gene)
- PRKCD (protein kinase C delta)
- SOX4 (SRY-box transcription factor 4)
- AREG (amphiregulin)
- KRT5 (keratin 5)
- RHOB (ras homolog family member B)
- BTG1 (BTG anti-proliferation factor 1)
- IER2 (immediate early response 2)
- ATF3 (activating transcription factor 3)
- TXNDC9 (thioredoxin domain containing 9)
- ALG13 (ALG13 UDP-N-acetylglucosaminyltransferase subunit)
- NPC1 (NPC intracellular cholesterol transporter 1)
- UBL3 (ubiquitin like 3)
- SERPINB4 (serpin family B member 4)
- KRT14 (keratin 14)
- ISG20L2 (interferon stimulated exonuclease gene 20 like 2)
- CKB (creatine kinase B)
- IER3 (immediate early response 3)
- LGALS3 (galectin 3)
- CTSK (cathepsin K)
- CYP27B1 (cytochrome P450 family 27 subfamily B member 1)
- SPHK1 (sphingosine kinase 1)
- REEP5 (receptor accessory protein 5)
- CLDN4 (claudin 4)
- GEM (GTP binding protein overexpressed in skeletal muscle)
- PTGS2 (prostaglandin-endoperoxide synthase 2)
- SLC35F2 (solute carrier family 35 member F2)
- PTK2 (protein tyrosine kinase 2)
- JUNB (JunB proto-oncogene, AP-1 transcription factor subunit)
- MYO1B (myosin IB)
- CPM (carboxypeptidase M)
- CDKN1A (cyclin dependent kinase inhibitor 1A)
- SLC30A1 (solute carrier family 30 member 1)
- KRT6B (keratin 6B)
- SATB2 (SATB homeobox 2)
- MREG (melanoregulin)
- ATP2A2 (ATPase sarcoplasmic/endoplasmic reticulum Ca2+ transporting 2)
- SERTAD2 (SERTA domain containing 2)
- SRI (sorcin)
- PPIF (peptidylprolyl isomerase F)
- SLC19A2 (solute carrier family 19 member 2)
- IFI27 (interferon alpha inducible protein 27)
- RIOK3 (RIO kinase 3)
- TOMM34 (translocase of outer mitochondrial membrane 34)
- PTPN12 (protein tyrosine phosphatase non-receptor type 12)
- CHMP2B (charged multivesicular body protein 2B)
- MMP10 (matrix metallopeptidase 10)
- IDS (iduronate 2-sulfatase)
- GPX3 (glutathione peroxidase 3)
- RAB9A (RAB9A, member RAS oncogene family)
- CTSB (cathepsin B)
- STC1 (stanniocalcin 1)
- TNC (tenascin C)
- INHBA (inhibin subunit beta A)
- NDRG1 (N-myc downstream regulated 1)
- DUSP6 (dual specificity phosphatase 6)
- MMP1 (matrix metallopeptidase 1)

Decreased expression (81):
ACAT2, ACTG2, ADIRF, ANG, AOPEP, ARHGAP29, AZGP1, B3GNT1, BRCA1, CAP2, CBR3, CCNA2, CDC25B, CDKN1B, CDKN2C, CENPA, CES1, COL1A2, COL5A1, COLEC12, CXCL12, DAPK1, DDB2, DES, DGLUCY,
DKK3, EIF5A, ENPP1, ERBB2, FLRT2, FZD2, FZD7, HAUS4, HSD17B6, IFRD2, KIF20A, MCM2, MCM5, MDFIC, MDK, MYRF, NDC80, NNMT, NSF, OXA1L, PAN2, PBK, PDGFA, PDLIM3, PEG3,
PER3, PIEZO2, PIR, PLAC8, PLK1, PPP1R3C, PRC1, PRKACB, PRUNE2, PTPRC, RARRES2, RELN, RPS11, SCGB2A1, SHB, SLC12A8, SLC16A3, SLC1A1, SLC7A11, SLCO1B3, TDO2, THBS1, TMEM47, TMEM97, TNNT1,
TPM1, TPM2, UNC13B, USP1, WNT5A, ZNF586

Gene list: BRD-A52650764_Ingenol 3, 20-dibenzoate_SKLU1_6.0_h_10.0_um
